Gene set: Paclitaxel_NCI-H460
Species: Homo sapiens
Database: Harmonizome dataset Tahoe Therapeutics Tahoe 100M Perturbation Atlas
Description: Paclitaxel perturbation in NCI-H460 cell line (Tahoe Therapeutics)
Set type: drug perturbation
Association: gene-drug perturbation associations by differential expression of gene following drug perturbation
Measurement: gene expression by RNA-seq

Increased expression (100):
PDE4D, PDE10A, PM20D1, KYNU, PDLIM5, DST, CDH11, COL8A1, SMOC1, ADGRD1, NT5C2, SAMD4A, SMAD2, FMNL2, P3H2, CTIF, CACNA2D3, PTPRM, HERC4, FNIP1, AGTPBP1, EEF1A1, NTN4, SPTBN1, MDM2,
WARS1, PLEKHA5, ZSWIM6, FNDC3A, PDE1A, PTEN, XYLT1, DNER, CTNNA1, ESYT2, HSPA8, RAPH1, IMMP2L, TMTC2, PRELID2, AKAP13, PDE3A, DYNC1H1, DPP10, LAMA1, AUTS2, PLCB1, TGFBR1, ASCC3, NCAM1,
TBXT, INTS6, TUBB4B, KDM6A, SRGAP1, ERC1, ABL2, COPA, OXSR1, ZEB2, ZNF644, RPL3, HDAC4, COL5A2, ANTXR1, SLC2A13, SVIL, CDH13, GFPT1, ARIH1, GLCE, ATP1B3, RAD51B, CNOT1, TMEM178B,
CHSY3, TENM2, TUBB, FAT1, ACVR1, ATP9B, HNRNPA2B1, TTC28, EXOC4, VMP1, CHD1, EXOC6B, HIVEP2, PRR5L, NRG1, CRTC3, MAP4K4, RPS6KC1, FER, ZFAND3, CDK13, KIAA0825, SMG1, COL4A5, RCOR1

Decreased expression (100):
GAPDH, VIM, HSP90B1, TMSB10, PTMA, ASPH, RPS6, RPLP1, TFPI2, CYP1B1, TPT1, EFNA5, HSPA5, NRCAM, SEMA3A, RPS8, FTL, RPS24, FN1, S100A6, CXCL8, NAMPT, RPL23, RPL12, S100A10,
STC1, RPS19, NAP1L1, RPL19, RPL35A, RPL26, PGK1, HSP90AA1, RPLP0, BASP1, SERPINE2, RPL34, HSPD1, RPL31, RPL37A, IGFBP3, SRGN, HSP90AB1, GNAS, RACK1, ENO1, EIF1, TM4SF1, RPS14, NUCKS1,
PCBP3, RPS23, NPAS2, PABPC1, LMNA, RPS27A, PSD3, RPS12, CD55, LDHA, B2M, INHBA, RPL9, MT2A, RPS3, SLC7A2, RPL32, EIF4A1, HLA-B, GRAMD1B, RPL7A, RPLP2, RPS4X, RPL36A, LRRFIP1,
RPS21, RPS27, CANX, RPL36, RPL37, RPS29, RPL11, RPS25, RPL18, TMSB4X, CALM1, RPS16, RPL35, LAMB1, DOCK4, PTPN12, SOX4, DCBLD2, NALF1, BZW1, RTN1, PNRC1, SLC25A37, CXCL1, RPS13
